Gene list: Long-Range Chromosome Cohesin Shape GSE68831 1
Species: Mus musculus
Database: Enrichr library RNAseq Automatic GEO Signatures Mouse
Study: GSE68831
Set type: genes differentially expressed between conditions of a GEO RNA-seq study

Up-regulated or higher (250):
Actr1a, Aif1l, Ankrd13a, Ano10, Anxa6, Ap3m2, Arpc4, Asl, Atp1a1, Atp5f1b, Atp5mc3, Atp5mg, Atp5mk, Atp5pd, Bag1, Basp1, Bmp1, Bpgm, Bsg, Calhm5, Calr, Card19, Cct7, Cdh13, Cdk2ap1,
Cdk4, Cdkn1a, Cers2, Cfl1, Chid1, Chpf, Ckap4, Clca3a1, Clptm1, Cndp2, Col9a1, Col9a3, Colgalt1, Cops9, Cox5a, Cox5b, Cox6a1, Cox6b1, Cox8a, Cpa4, Cryab, Csrp1, Cst6, Ctsd, Ctsh,
Ctsz, Ctxn1, Cyc1, Ddb1, Ddost, Desi1, Dhcr24, Diaph1, Dpt, Dynll1, Ecrg4, Eef1g, Ehd1, Lbp, Eid1, Emc10, Eno1, Erh, Fads3, Fasn, Fdps, Fen1, Fibin, Fkbp1a, Fkbp9,
Flna, G6pc3, Gabarapl1, Gal3st4, Ganab, Gapdh, Gdf15, Get3, Gla, GM10721, Gm13394, Gm13461, GM21738, Gm2a, Gm9761, Gnai2, Gng7, Gnpda1, Gpc4, Gpr39, H13, H1f2, H2ac13, H2bc4, Higd1a,
Hmg20b, Hnrnpab, Homer3, Hsd11b1, Dap, Ifi30, Igfals, Irgq, Itm2c, Klc2, Kng2, Lama5, Ldlr, Leprot, Loxl1, Lrrc17, Lrrc42, Ltbp4, Ly6c1, Man2b1, Man2b2, Marchf9, Marcksl1, Mcm2, Mcm3,
Mcm5, Mdh2, Med22, Med24, Mfge8, Mlf2, Mmp2, Mpv17l2, Mroh1, Mrpl33, Naglu, Ncstn, Ndufa10, Ndufa11, Ndufa12, Nectin1, Nenf, Nkain1, Nme1, Nqo1, Nr2f1, Nr2f6, Nrep, Nudt3, Oat,
Ostf1, P3h1, P4ha1, Pagr1a, Papss2, Pcyox1, Pdia5, Pebp1, Pfkl, Pgam1, Pgk1, Pgls, Pgp, Pkm, Pld3, Plekhb2, Plod1, Plod3, Plpp2, Podxl2, Ppib, Ppm1g, Prcp, Prdx1, Prdx2,
Cap1, Psat1, Psmb3, Psmd13, Psmd2, Ptgr1, Rab31, Rab3d, Rangap1, Rap2b, Rapgef1, Rbm3, Rbx1, Rer1, Rexo2, Rnasek, Rnaset2a, Rnaset2b, Rnf126, RP23-145I16.3, Rpn1, Rpn2, Rps10-ps2, Rtl3, S100a1,
Sae1, Sardh, Sccpdh, Selenof, Selenon, Septin9, Sgsh, Sh3bp5l, Shisa4, Shkbp1, Dda1, Slc27a1, Slc33a2, Slc38a7, Slc4a2, Slpi, Snrpf, Snx22, Sod3, Srebf2, Ssr4, Stxbp1, Taldo1, Tax1bp3, Tbcd,
Tcn2, Tecr, Tes, Them6, Tjp2, Tle5, Tmbim6, Tmem132a, Tmem151b, Tmem43, Tpm3, Trir, Trnp1, Trp53i11, Trp53inp2, Tubb3, Tulp3, Txndc12, Ube2v1, Unc45a, Wbp1, Wdr6, Wfdc3, Xpnpep1, Ykt6

Down-regulated or lower (250):
Omd, Cers6, Dtx3l, Prrx1, Phex, Fgf10, BC005537, Setd2, Nkd2, Rasal2, Sgcd, Irgm1, Ar, Pcdh19, Tmem140, Cited4, Stox2, Maml2, Raph1, S1pr1, Postn, Slc4a4, Hipk2, Tmpo, Foxp2,
Osr2, Wnk1, Phactr1, Smpd3, Ldah, Cdk14, Ankrd17, Gm21092, Ptprg, Tspan7, Pcdh8, Vps13b, Plagl1, Socs2, Plxnc1, Ets2, Epas1, Plcb4, Kif21a, Ndnf, Cdc42bpa, Serinc5, Osbpl6, Abca1, U2surp,
Slc7a2, Dock4, Mical3, Nedd4, R3hdm1, Rbms1, Tanc2, Gprin3, Lpar1, Arsj, Colec12, Pcsk6, Kdm2a, Fam120c, Dapk1, Tspan18, Chfr, Mecp2, Fmnl2, Arid5b, Cep170, Mycbp2, Itga8, Prkca, Met,
Npy1r, Akap13, Kmt2e, Ak5, Srrm2, Aldh6a1, Utrn, Frs2, Igsf10, Picalm, Tmtc1, Adamts2, Marf1, Fgf7, Itgb8, Jcad, Saa3, Chodl, Robo2, Bmp3, Wipf1, Ncoa2, Ahnak, Sik1, Sec24a,
Pkia, Rbm26, Med13l, Esm1, Tasor2, Nf1, Rnf213, Med12l, Plau, Inhbb, 2610008E11Rik, Nav3, Man2a1, Gfra1, Ncor1, Slc12a6, Zfp281, Mtss1, Epb41l3, Prss23, Zfp704, Mef2a, Ccn3, Rgs17, Peak1,
Add3, Slc1a3, Synm, Epha3, Qser1, Vcl, Smurf2, C1s1, Dhx40, Acsl4, Il1rap, Hecw2, Klhl24, Fndc3b, Kmt2a, Rnf150, Lrrc32, Sema3c, Peg3, Kmt2c, Gvin1, Pcdh18, Dennd4a, Rock2, Ehbp1,
Wwp1, Erbin, Ptprd, Ell2, Ifit1, Ssh2, Qki, Zc3h11a, Bptf, Dicer1, Deptor, Cxcl15, Rbms3, Trim24, Med13, Pdgfra, Cdh18, Aldh1a7, Matn2, Atp1b1, Mkx, Nfat5, Gvin2, Lgalsl, Lgr5,
Sned1, Penk, Phc3, Vnn1, Oasl2, Maoa, Map3k5, Sh3d19, Mcc, Ptprk, Ahr, Akap12, Kcnt2, Hipk1, Srgap2, N4bp2, Rictor, Ncoa6, Edil3, Kank4, Lifr, Birc6, Tmed5, Kat6a, Npnt,
Magi3, Tmem209, Ifi204, Ramp2, Zfp708, Thsd7a, Cavin2, Ids, Egfr, Eya1, Bmpr2, Phldb2, Ubn2, Creb3l1, Ifit3, Tut4, Aff2, Dlk2, Ccl5, Eya4, Jak1, Ptpn13, Stk17b, Prrc2c, Lpgat1,
Cdon, Map3k20, Srgap3, Sh3bgrl, Pcdh7, Ifi203, Kitl, Rel, Gpsm2, Cdc42ep2, Helz, Ep300, Fryl, Tnfrsf11b, Baz1a, Rasa1, Crebbp, Zfp236, Gm28035, Hbp1, Hsph1, Apbb2, Cftr, Nhs, Gnai1
